# MAN2A1

Organism: Homo sapiens
Source: CM4AI KOLF21J CRISPRi Gene Perturbation Atlas, Harmonizome

Up-regulated genes (219):
ABCA13, ABCG8, ADH1A, AHCYL1, AIPL1, AKR1C2, ALDH4A1, ALOXE3, AMDHD1, AMER2, ANKS4B, ANXA8, APOBEC3H, ARG2, ARHGAP5, ASAH2, ATOH7, ATP5MGL, B4GALNT1, BAG4, BDKRB2, BRI3BP, BSND, BTG4, C10orf105,
C11orf58, C15orf62, C1GALT1C1L, C1orf141, C2orf92, C5orf46, C8B, C9orf152, CAGE1, CBLN3, CCDC92, CDH17, CEACAM20, CH25H, CHI3L1, CHRNA2, CIDEA, CROT, CX3CR1, CYP26A1, DCBLD1, DIPK1A, DNAAF1, DNAH1, DNAH10,
DNAH12, DNAJB13, DNAJC5B, DRICH1, EDDM3A, EDIL3, EDN2, EFCAB10, EPCIP, EVI5, FAM120C, FAM151A, FAM180A, FAM25G, FGF13, FLAD1, GAL3ST2, GALR3, GARIN1A, GBX2, GFAP, GIMAP7, GJB1, GJB5, GK5,
GLIPR1L2, GP1BB, GPI, GPR4, GPR62, GPR85, GPRIN2, GRIN1, GSTO2, GZMM, H1-8, H2BK1, H3C1, HAS1, HES7, HHIPL2, HIC1, HMX2, HNF4A, HOXB1, HRG, HSD11B1, INSRR, ISL2, KCNK2,
KCNV1, KLHL6, KRT13, LAMB4, LCP2, LHX2, LMOD2, LSM14B, LTB4R2, LY6K, LYNX1, MAB21L3, MAP3K7CL, MEIKIN, MESP1, MGST3, MIEF2, MMP12, MS4A6E, MYT1, NKX2-6, NOL4, NPBWR1, NPIPB15, NPR3,
NT5C1B, NTHL1, NUPR1, NYX, OGDH, OLAH, OLFM4, OOSP1, OR52N2, OR52N5, ORAI3, OSTN, PCDHB10, PDF, PDPK1, PDYN, PGBD5, PLP1, PMAIP1, PRF1, PRMT2, PRSS21, PRSS36, PRSS54, PSD4,
PSG3, PSMB9, RABEPK, REEP1, RGS13, RGS4, RIGI, RNF148, RPAP1, SCCPDH, SERPINA11, SERPINA5, SERPINB7, SFRP4, SFTPB, SFXN1, SH2D6, SLC22A13, SLC25A47, SLC26A9, SLC39A4, SLC39A5, SMCO1, SMYD1, SPATA25,
SPDYC, SPIN4, SRFBP1, SRSF11, SSTR5, ST3GAL4, STEAP2, SYCP2, SYT15, SYTL4, TCF21, TCF23, TDO2, TEX48, TFF1, TGM6, TLX2, TMEM132D, TMEM213, TMEM52B, TNFSF15, TNIP3, TREH, TRPC5OS, TSNAXIP1,
TUBA3E, UCHL3, ULBP1, URGCP, USP12, VWA3B, WASHC5, WDR35, WEE2, WFS1, ZAP70, ZEB2, ZFP92, ZMYM6, ZNF365, ZNF534, ZNF718, ZNF730, ZNF805
